Organism: Homo sapiens
Source: Enrichr library LINCS L1000 Chem Pert
Set type: genes differentially expressed after treatment with a drug or compound
Resource: https://clue.io/

Up-regulated or higher (85):
- ABCA1 (ATP binding cassette subfamily A member 1)
- AGO2 (argonaute RISC catalytic component 2)
- AKAP8L (A-kinase anchoring protein 8 like)
- AKAP9 (A-kinase anchoring protein 9)
- ALDOB (aldolase, fructose-bisphosphate B)
- AMZ2 (archaelysin family metallopeptidase 2)
- ANKRD12 (ankyrin repeat domain 12)
- ASCC1 (activating signal cointegrator 1 complex subunit 1)
- ASRGL1 (asparaginase and isoaspartyl peptidase 1)
- ATG4B (autophagy related 4B cysteine peptidase)
- ATXN7L1 (ataxin 7 like 1)
- AURKA (aurora kinase A)
- BATF (basic leucine zipper ATF-like transcription factor)
- BBX (BBX high mobility group box domain containing)
- BSPRY (B-box and SPRY domain containing)
- C5 (complement C5)
- C6orf62 (chromosome 6 open reading frame 62)
- CAPN11 (calpain 11)
- CCND3 (cyclin D3)
- CD84 (CD84 molecule)
- CDHR1 (cadherin related family member 1)
- CEACAM7 (CEA cell adhesion molecule 7)
- CFH (complement factor H)
- CHAF1B (chromatin assembly factor 1 subunit B)
- CLCNKB (chloride voltage-gated channel Kb)
- CLDN7 (claudin 7)
- CNGB3 (cyclic nucleotide gated channel subunit beta 3)
- COL11A2 (collagen type XI alpha 2 chain)
- CRY2 (cryptochrome circadian regulator 2)
- CTBP2 (C-terminal binding protein 2)
- CTSS (cathepsin S)
- CYLD (CYLD lysine 63 deubiquitinase)
- DICER1 (dicer 1, ribonuclease III)
- DMAC2L (distal membrane arm assembly component 2 like)
- DSG2 (desmoglein 2)
- DTL (denticleless E3 ubiquitin protein ligase adapter)
- ELAVL1 (ELAV like RNA binding protein 1)
- EMILIN1 (elastin microfibril interfacer 1)
- EML3 (EMAP like 3)
- EP300 (EP300 lysine acetyltransferase)
- EPS8 (EGFR pathway substrate 8, signaling adaptor)
- ERLIN1 (ER lipid raft associated 1)
- FABP5 (fatty acid binding protein 5)
- FGA (fibrinogen alpha chain)
- FN1 (fibronectin 1)
- FNBP1 (formin binding protein 1)
- GYG2 (glycogenin 2)
- HBB (hemoglobin subunit beta)
- HNF4G (hepatocyte nuclear factor 4 gamma)
- HSP90B1 (heat shock protein 90 beta family member 1)
- HSPH1 (heat shock protein family H (Hsp110) member 1)
- IGHM (immunoglobulin heavy constant mu)
- INVS (inversin)
- ITGA2B (integrin subunit alpha 2b)
- ITGB3 (integrin subunit beta 3)
- ITGB5 (integrin subunit beta 5)
- JAK1 (Janus kinase 1)
- KIF5C (kinesin family member 5C)
- KLHL21 (kelch like family member 21)
- KNL1 (kinetochore scaffold 1)
- LOXL1 (lysyl oxidase like 1)
- MAGOHB (mago homolog B, exon junction complex subunit)
- MAPKAPK5-AS1 (MAPKAPK5 antisense RNA 1)
- MELK (maternal embryonic leucine zipper kinase)
- NPBWR2 (neuropeptides B and W receptor 2)
- NR0B1 (nuclear receptor subfamily 0 group B member 1)
- NR0B2 (nuclear receptor subfamily 0 group B member 2)
- NR2F6 (nuclear receptor subfamily 2 group F member 6)
- NREP (neuronal regeneration related protein)
- PHGDH (phosphoglycerate dehydrogenase)
- PMAIP1 (phorbol-12-myristate-13-acetate-induced protein 1)
- PMM2 (phosphomannomutase 2)
- PNLIPRP2 (pancreatic lipase related protein 2 (gene/pseudogene))
- PODNL1 (podocan like 1)
- PTK2B (protein tyrosine kinase 2 beta)
- RARB (retinoic acid receptor beta)
- RHOV (ras homolog family member V)
- RITA1 (RBPJ interacting and tubulin associated 1)
- SMC1A (structural maintenance of chromosomes 1A)
- ST3GAL6 (ST3 beta-galactoside alpha-2,3-sialyltransferase 6)
- TMEM258 (transmembrane protein 258)
- TOMM70 (translocase of outer mitochondrial membrane 70)
- UBQLN2 (ubiquilin 2)
- XK (X-linked Kx blood group antigen, Kell and VPS13A binding protein)
- ZNF586 (zinc finger protein 586)

Down-regulated or lower (49):
- CCDC33 (coiled-coil domain containing 33)
- CCDC40 (coiled-coil domain 40 molecular ruler complex subunit)
- ASAP3 (ArfGAP with SH3 domain, ankyrin repeat and PH domain 3)
- RRN3 (RNA polymerase I transcription factor RRN3)
- ZNF783 (zinc finger protein 783)
- NRSN2 (neurensin 2)
- TFIP11 (tuftelin interacting protein 11)
- IDH3A (isocitrate dehydrogenase (NAD(+)) 3 catalytic subunit alpha)
- COMT (catechol-O-methyltransferase)
- CTTN (cortactin)
- DNASE2 (deoxyribonuclease 2, lysosomal)
- ALDH9A1 (aldehyde dehydrogenase 9 family member A1)
- DPT (dermatopontin)
- CHRNG (cholinergic receptor nicotinic gamma subunit)
- BMP7 (bone morphogenetic protein 7)
- DCP1A (decapping mRNA 1A)
- RBM6 (RNA binding motif protein 6)
- ADAMTS7 (ADAM metallopeptidase with thrombospondin type 1 motif 7)
- H2BC5 (H2B clustered histone 5)
- ASIC3 (acid sensing ion channel subunit 3)
- CMPK1 (cytidine/uridine monophosphate kinase 1)
- ATP2B1 (ATPase plasma membrane Ca2+ transporting 1)
- DRD1 (dopamine receptor D1)
- CDC14B (cell division cycle 14B)
- TEAD3 (TEA domain transcription factor 3)
- BHMT2 (betaine--homocysteine S-methyltransferase 2)
- ALDOA (aldolase, fructose-bisphosphate A)
- FFAR2 (free fatty acid receptor 2)
- CLEC1B (C-type lectin domain family 1 member B)
- ADK (adenosine kinase)
- NTRK2 (neurotrophic receptor tyrosine kinase 2)
- CACNB1 (calcium voltage-gated channel auxiliary subunit beta 1)
- DNAH3 (dynein axonemal heavy chain 3)
- RRP1B (ribosomal RNA processing 1B)
- H2BC8 (H2B clustered histone 8)
- ADH5 (alcohol dehydrogenase 5 (class III), chi polypeptide)
- SPAG7 (sperm associated antigen 7)
- P2RY2 (purinergic receptor P2Y2)
- PCM1 (pericentriolar material 1)
- COL4A3 (collagen type IV alpha 3 chain)
- BRD4 (bromodomain containing 4)
- APMAP (adipocyte plasma membrane associated protein)
- AMDHD2 (amidohydrolase domain containing 2)
- P2RY14 (purinergic receptor P2Y14)
- ZNF821 (zinc finger protein 821)
- COPS7B (COP9 signalosome subunit 7B)
- OTUB1 (OTU deubiquitinase, ubiquitin aldehyde binding 1)
- CALU (calumenin)
- ZNHIT2 (zinc finger HIT-type containing 2)

Gene set: CPC006 HCC515 6H-manumycin a-10.0
